# Genes Up-Regulated In Expression In Quadriceps Muscle Of HSALR 20B Myotonic Dystrophy Mice (MOE430B Array) GSE14691

Organism: Mus musculus
Source: Enrichr library HDSigDB Mouse 2021
Set type: gene signatures collected for Huntington's disease research
Resource: https://www.hdinhd.org/

Genes (167):
Abi2, Adamtsl5, Afmid, Ahnak2, Amhr2, Anapc1, Ankrd6, Ap1s2, Arfgef2, Arhgap44, Asap2, Atrnl1, B3galt1, Bhlhe41, Brd3, Btbd8, C2cd5, Camk2d, Camta1, Ccdc141, Ccdc192, Ccdc71l, Ccny, Cd55, Cilp,
Clip4, Cnksr1, Cobl, Col24a1, Cpd, Ctnna3, Ctxn3, Cyld, D2hgdh, Dmp1, Eda2r, Eef2k, Eid2, Fam120c, Fam171b, Fam241a, Fbxl16, Fbxl17, Fbxl20, Fgd6, Flnc, Flrt2, Fst, Fyco1, Gadl1,
Garem1, Gnal, Golm2, Gper1, Hacd1, Hook3, Hsf2bp, Ift122, Il20rb, Ip6k2, Ivl, Kalrn, Kank1, Katnal1, Katnal2, Kcnc1, Kcnq5, Kcp, Klhl23, Klhl29, Klhl30, Klhl41, Krt222, Lars2, Lmna,
Lmo7, Lmod3, Lnpk, Lpp, Lrp11, Lrp2bp, Lrrcc1, Lrtm2, Lyrm4, Mamstr, Maneal, Map1a, Matr3, Meg3, Mettl1, Mettl15, Mgat4a, Micu2, Mief2, Mlec, Mlip, Mllt3, Morn2, Mppe1, Mpped2,
Mpzl3, Mreg, Mrps27, Mthfd2l, Mybpc1, Myo1a, Myo5a, Naprt, Ncs1, Nfatc2, Nol3, Nudt16, Osbpl3, Pank2, Pde10a, Pgm5, Phtf2, Pik3cb, Plcb4, Pole4, Polr1d, Ppfibp1, Ppp1r12b, Prdm2, Prkg1,
Prune2, Ptx3, Pum3, Rab11fip5, Rap1gap2, Rfx7, Riiad1, Rnf122, Rnf217, Rtn4, Sat2, Sctr, Selenoi, Shisa4, Slc25a24, Slc43a2, Snhg8, Snx13, Spire1, Srpk3, Synj1, Synpo2l, Tbc1d1, Tcaim, Tceal7,
Tet2, Tfdp2, Tlcd3b, Tnik, Tpbgl, Trim2, Trim7, Trmt13, Trpm5, Uaca, Uchl5, Ucp2, Uprt, Usp28, Vgll2, Wipf3, Wipi1

Study: GSE14691
